Set: CPC006 A375 24H-piplartine-10.0
Species: Homo sapiens
Database: Enrichr library LINCS L1000 Chem Pert
Set type: genes differentially expressed after treatment with a drug or compound
Resource: https://clue.io/

Up-regulated or higher (283):
C2orf42 ABCA2 CCND2 ZFAND5 NR0B1 TXNRD1 HEMK1 REEP4 GSC2 NREP EED CHD8 NPRL3 MARS1 MPIG6B IDS PPP1R14B CDC40 ITGA10 DHX40 LAP3 CCR9 TJAP1 ARHGAP35 MLEC
NQO2 CEP104 NPHS1 LIMCH1 MBNL1 C1QA UBE2C OR7A5 APOE NPTN ATP6V0A1 AKAP9 SYTL2 P4HA2 APMAP DICER1 SMNDC1 COIL HADHA MYCBP ITGB1BP1 NPEPL1 APBB2 HINT1 HFE
EDEM3 C11orf71 PRY TLL2 YRDC EI24 IFI44L TLCD3A NPR3 PAX4 HLA-DRA ZNF407 LAMA1 AKAP8L RASGRP2 DLGAP2 NPY HUNK STUM TAF1A ADCYAP1 CBFA2T2 COPS7B TGFB2 ATP5MJ
HSP90B1 ATP6V0A2 OGT KLHL26 NR0B2 MSX1 PWP1 TFPI LOX AKR7A2 OGFRL1 BSPRY RFC5 TAFAZZIN NPHS2 ABI2 ITPK1 PLCB3 GRM1 BRD3OS NUDT21 ZNF512B GALNS AURKB BTF3P11
SZRD1 BATF ACD EXOSC4 TBC1D9B TCTN1 CDC14B MAU2 ERG ATOSB AP2S1 IGHM CALU UTP14A PRC1 BTD NRIP3 MLNR POLD4 ADAMTS8 ARHGAP33 VCAM1 UBQLN2 C1orf116 HNF4G
ADRA1A JMJD7 TRAM2 JAK3 RAD50 ANKRA2 HSPG2 PATJ YME1L1 IL16 IPO13 SLC19A4P NPAS1 PRPF18 KIAA0319 MAPK1IP1L KDM4A ABR TUBB3 ZNF10 CFH ODR4 ADAMTS7 MTCL2 REEP5
EPS8L1 EN1 COPZ2 DDX31 CLN5 HUS1 CD44 KCND3 AKR1B1 PPP3CA H2BC4 NPR2 KAT7 MPP3 RGS9 RFX1 OTOF FN1 NR4A3 IQCH PTPRF DSG2 PTK2B RFPL2 GMFB
RER1 DENND5B REG1CP APEH DTL GAPDH PAGR1 AURKA ARC AQP1 HOMER2 SFRP1 CALM3 NPTX1 CAPN10 OR10H2 ITM2B ELAC2 HSPA1L FOXC2 MYCBP2 IFT81 AK2 EGFR TCP10L3
KERA ITGB5 KIF18B DISC1 MIS18A CETN1 INKA2 SLC29A1 PLSCR2 CCKBR DTNA COPS8 KHDRBS3 BAP1 RPA1 NABP2 LAMP2 ALG12 NR4A2 HNRNPAB CCND1 CBLL1 DNMT1 LMX1B IGHMBP2
IRS4 OTULINL PCNA SEC22B ITGB3 ABCB4 ESR1 C6orf62 DDX28 ARSD GPR22 CLEC16A GTF2E2 HACL2 MYOZ2 RELB ETV2 AMPH PKLR WASHC3 PLCE1 C5 CYP51A1 ATP1B1 TAOK1
GSTA3 LILRB3 KCNQ2 CHRM3 IDH3B HERC6 PTMA ZSWIM8 NRIP2 TAF4 RREB1 MAB21L1 IL1RN ABCA3 TBC1D1 CPD HSPH1 ALAD ENPP1 KIAA0040 CACNA1B NABP1 PGGT1B SUV39H1 CYP2C18
FOSL2 HAVCR1 C1QB CCDC59 SOS2 ITPR1 DPM2 GPR107

Down-regulated or lower (204):
AASDHPPT, ABHD3, ACACA, ACYP2, ADAM20, ADAM3A, ADCY2, ADGRB3, ADRB3, AKAP10, AKR1C1, AKT3, AKTIP, AMBN, ARF1, ARFRP1, ARHGAP15, ARHGAP25, ARL3, ARNT2, ARTN, ASAP3, ASF1B, ATF7IP, ATP2C1,
ATP5MG, ATP6V0A2, ATP6V1D, AZI2, B4GALT1, BABAM2, BCAT1, BFAR, BID, BLMH, BLVRA, BMP2K, BNC1, BNIP3L, C2, C2CD2, CA14, CACNB1, CACYBP, CALHM2, CALM3, CALR, CARD10, CASKIN2, CBS,
CCDC33, CCN2, CCR10, CD164, CD209, CD69, CDC34, CDK19, CENPM, CEP57, CEP97, CHIC2, CIAO1, CIB2, CISD1, CLDN18, CLDN7, CLEC4M, CLIC4, CLN3, CLUL1, CLXN, CMAHP, CNTNAP1, COL8A1,
COPB2, CPNE6, CPSF1, CREB1, CREBBP, CREBZF, CRYZ, CSNK2A1, CSPG4, CSTF1, CYB5R4, CYFIP2, CYP17A1, CYTL1, DAAM2, DAXX, DCK, DDX17, DDX3X, DHRS2, DHRS7B, DLK2, DNAH3, DOK4, DSCR4,
DYRK1B, EBP, ELK1, ENPP4, EPHB1, EPRS1, EPS15L1, ERAP1, ETV5, EVA1B, EVC, EVX1, FAM163A, FASTKD2, FBXO11, FDPS, FERMT1, FGFR1, FN1, FOXG1, FOXO1, FXR1, FXR2, FXYD6, GAA,
GAB2, GABPB1-IT1, GABRP, GCAT, GFER, GNG11, GPR52, GPX1, GRIN1, GUK1, H2BC8, HACD3, HADHB, HAND2, HCN2, HDLBP, HFE, HHEX, HIPK3, HK3, HLA-DMA, HOXB6, HPN, HS3ST1, IARS2,
IHH, ITGAE, JADE2, JMJD6, KDSR, KIAA0753, KIF14, LINC01565, LPGAT1, LRP10, LRRC41, MAP4K4, MAPKAPK2, MFSD1, MIR9-1HG, MSH6, NFIL3, NFKB2, NMT1, NRAS, NRIP1, NT5DC2, NTRK2, PGRMC1, PIN1,
PLSCR1, POP4, PTGS1, PUM2, PVRIG, RADX, RTN2, RUVBL1, SCARB1, SESN1, SLC75A1, SLF2, SMARCA4, SNHG20, STX4, SUGCT, TARBP1, TIAM1, TLE6, TMCO1, TNFRSF21, TNFRSF4, TP53BP1, TSPAN3, TXNL4B,
UFM1, USP6NL, ZMYM2, ZNF821
